# CPC001 HCC515 24H-gw 583340 dihydrochloride-10.0

Organism: Homo sapiens
Source: Enrichr library LINCS L1000 Chem Pert
Set type: genes differentially expressed after treatment with a drug or compound
Resource: https://clue.io/

Up-regulated or higher (84):
ADCY9 AKAP13 ANKRD12 AOX1 APMAP ASCL1 ASPN ATOSB BAZ2A BMAL1 BRD3OS CASKIN2 CASQ2 CBLL1 CCDC25 CCND2 CDC14B CGA CHCHD7 CHRDL1 CLCNKB CLN3 COL4A3 CTNNAL1 CXCR5
CYTH1 DDB1 DGCR6L DNAJA2 DNMT1 DST DTL DTX2 EI24 ENPP1 EP300 ETF1 EYA2 FBXO24 FLNA GABBR2 GAPDH GMFB GNB5 GNG5 GOLGA1 HLA-DRA HLA-F-AS1 HSPH1 IGHM
IL16 ISG20L2 ITGB5 ITGB6 ITGBL1 ITPR1 LMX1B MAPKBP1 MARS1 MOG MSX1 NFIB NPHP4 NPM1 NPY P2RY13 PRNP PTK2B RASA1 RENBP SHTN1 TBC1D1 TCF3 TCP11L1 TENT4A
TJAP1 TM4SF1 TMEM161A TMEM230 UGDH WIPF2 XK ZKSCAN5 ZNF10

Down-regulated or lower (64):
ZSCAN16, CARMIL1, KCNJ12, SH3BP5, ADAMTS7, GUCY1B1, SLC22A1, DLEC1, KXD1, FAM149A, KDELR2, OXA1L, FAM149B1, DICER1, ZP2, ZSCAN12, ALX3, DAXX, CCDC40, COL5A1, ATP6V1F, ZPBP, UTP25, AKR1B1, HFE,
EN1, HLA-DMA, FAT1, CDV3, ASPH, DEPDC5, AURKA, ZRSR2, SGF29, SPX, IPO9, HES1, TNFRSF4, GDI2, NOLC1, LINC01565, BCL2L10, ACSBG1, ABCC6, HDAC6, HNRNPAB, ZYX, AMACR, ADCY2, CA4,
SLC3A2, ACYP2, AQP1, ZNHIT1, TANC2, ARHGAP35, PXN, BHLHE40, ADAM23, TFDP1, HNRNPM, BCLAF1, AP1M2, RFC2
